Set: Dantrolene
Species: Homo sapiens
Database: Harmonizome dataset DeepCoverMOA Drug Mechanisms of Action
Description: The hydrazone resulting from the formal condensation of 5-(4-nitrophenyl)furfural with 1-aminohydantoin. (Chemical Entities of Biological Interest Ontology, CHEBI_4317)
Link: https://pubchem.ncbi.nlm.nih.gov/compound/6914273
Set type: drug perturbation
Association: gene-small molecule associations by differential expression of gene following small molecule perturbation
Measurement: protein expression by mass spectrometry

High expression (100):
VCPKMT, KLHDC10, SPCS1, PIP, KMT2B, ERG28, H1-3, CACYBP, TPST1, PVR, H2AX, KLHL8, ARPC5L, PIGK, UCK1, YEATS4, MAGEB1, RPL23A, NHP2, NAXE, H2BC20P, CDK10, PFN2, CSNK2A2, RASSF1,
ZNF675, SAXO6, TMEM135, RAP1B, USP48, FAN1, TCHP, BBS7, PLCB4, PPID, TNFAIP3, RPL28, ODC1, NOS1, GTF2A1, TCP11L2, NAP1L1, TET3, STARD4, NAT9, RPS5, STX10, OPHN1, DCPH1, MIS12,
GEMIN7, HMGN1, KIAA0753, RPL36AL, ALKBH1, SSR3, OTUD7B, MADD, AFG3L2, NMD3, EPHA5, CBFA2T2, PRR3, TOB2, DTNB, APLP1, CYCS, XPO1, RPL15, USP18, CYC1, CDC25B, TGOLN2, ICA1L, SUCO,
SS18, SPATS2L, PFKFB1, ELF2, HOXA7, RPL8, DAP, H2AZ1, EIF4E2, SEC62, MRPL20, METAP2, GANAB, MYH16, MED16, TMEM97, MDH1, MANF, ABLIM3, PBX3, C8orf76, ZKSCAN4, MBOAT2, TPD52, ZCCHC9

Low expression (98):
AZGP1, CRYBG2, JAK3, HSPA8, OTC, PREX1, CEP63, RITA1, PLA2G12A, ZNF584, P3H2, DHRS3, HERC6, DYNC2LI1, GABPB2, KMT2C, CYP24A1, MTSS2, CKM, FEM1C, ZNRD2, CEP128, CROCC2, FNIP1, TTYH3,
FBXO44, TUBAL3, KLK6, CILP2, CCND3, IGFBP2, KCTD5, FLYWCH1, ACTBL2, FICD, ACSL6, RPL36A, SPIN2B, ALKBH2, MT2A, SYK, MT1X, SH3BP5, SEPTIN7, NUDT7, ZRANB1, C6orf47, ABTB2, RNF6, MTUS2,
RPP25, DCTN5, CHCHD4, LTBP3, FGD6, PARP16, DLG1, TET1, MYO15B, ATP9A, CNTNAP3, EMP3, LARP6, TBX3, CD55, ZFAT, SH3BGRL2, CLUH, FBXW7, UBE2B, GDF15, ABHD2, BCL9, FTL, PMFBP1,
SELENOK, SDCCAG8, SMPD1, NMU, NADK, SLC30A7, MPV17L2, CD46, COMMD7, ZNF91, EHF, CMC1, MYO15A, DUOX1, TMEM41B, SERINC5, OTX1, SRSF9, TINAGL1, PXMP2, GABARAPL1, HYAL2, ALKBH5
